Silenced gene: RAB11FIP3
Species: Homo sapiens
Database: CM4AI KOLF21J CRISPRi Gene Perturbation Atlas, Harmonizome

Up-regulated genes (235):
UBAP1, ST6GALNAC1, WDR48, CHRNB2, ANKRD54, RHOJ, GNMT, COL8A1, SOX1, EPHX4, TNFAIP6, KCNIP3, BTNL8, AMDHD1, LNPK, LOC124903317, PDCD1, LYPD5, ZNF366, GMFG, OTP, PARP10, GRK7, FAM228A, RP1,
TYMS, LCN12, F11R, H3C14, EVI5L, GCGR, ZNF691, P2RY10, CASTOR2, H1-8, PLPP4, COX7B2, PHOSPHO1, AQP3, TSC22D3, APOBEC3G, B9D2, LRRC26, LAIR1, STOML3, ACADL, CLN5, EVPL, C10orf67, TSKU,
ZNF70, LAMB3, RTP1, TAS2R19, CSAG1, MEIOSIN, GSC2, SNRNP25, MT1M, A2ML1, IRX5, ADGRG3, CD8B, MYCT1, PCDH17, DUSP8, TMEM213, USH1G, SPDYE11, ZNF582, ZPLD1, CLCNKB, MIP, GPR52, GALNT4,
ARMCX6, CCDC85A, ZMYND10, SLC46A2, IFIT1B, OR56A3, VENTX, POLR2G, RRAD, DPH1, GGACT, POMC, EXD1, H4C11, BTNL3, HKDC1, GSDMA, LRRC66, NARS2, ITPRID2, SNAI2, ZNF324B, APBB1IP, FLNC, ZC3H11C,
TM4SF20, BTNL9, PTGER4, MPIG6B, SLC40A1, AXDND1, LAPTM5, GBX1, ZNF143, CHD9, MCHR1, RHOC, CSF3R, CTDSP2, LZTS3, FAM90A11, KCNE4, ZNF835, LIX1L, CBX4, GNG8, SCIN, ANKRD7, BTG4, BMI1,
ZNF566, DPH6, SVOPL, INHA, KY, FPR3, OVCH2, MAGEA4, FRK, GREM1, SCARA5, RNF208, GPRC5A, TMEM150B, DNAH10, P2RY13, MUCL3, WNK4, VN1R1, SLC16A13, AOC3, CCN5, ZNF169, NLRP9, FRMPD1,
ZNF583, TMEM38B, LY96, PARVG, IL32, CHRND, JAML, TMPRSS11F, NLK, TIE1, C1orf167, NAA25, SLC22A13, BAX, CHCT1, ARHGAP30, EFCAB9, UBXN10, HS6ST2, TEX53, DUSP19, PCDHA12, KCTD11, EZHIP, NPIPB8,
MTFP1, ABCA9, WFDC12, CDH10, CLCN1, NDUFB7, TAS2R46, GRIN1, LONP2, PIK3R6, RAX, MPZL2, ENPP6, PSTPIP2, KLK3, APOB, SPSB3, CLDN34, LY6L, CPAMD8, ZNF730, TACR3, TDRKH, PLCXD3, IL1B,
MYO10, CFAP141, TUBA4B, PCDHGC3, CXCR5, BTN3A3, SYCE3, KLK7, BTBD16, SPMIP10, PABPC1L2B, CYP2C19, WNT2, SPEF1, MID2, PADI1, LOC124902436, NHLH1, ANGPTL3, MPL, SLC43A2, F2RL3, PDE1B, GINS1, NID2,
PRELP, SPAAR, FGD2, C21orf91, TTLL2, CYP4B1, ASB12, HES3, PLK5, RAB44
